Gene list: BRD-K33272502_DG-041_HCC515_6.0_h_40.0_um
Species: Homo sapiens
Database: Harmonizome dataset LINCS L1000 CMAP Signatures of Differentially Expressed Genes for Small Molecules
Set type: small molecule perturbation
Association: gene-small molecule associations by differential expression of gene following small molecule perturbation
Measurement: gene expression by L1000 assay

Increased expression (50):
- PCK2 (phosphoenolpyruvate carboxykinase 2, mitochondrial)
- DDIT4 (DNA damage inducible transcript 4)
- WARS1 (tryptophanyl-tRNA synthetase 1)
- AARS1 (alanyl-tRNA synthetase 1)
- FOSL1 (FOS like 1, AP-1 transcription factor subunit)
- SHMT2 (serine hydroxymethyltransferase 2)
- NFKBIA (NFKB inhibitor alpha)
- VNN1 (vanin 1)
- ATF3 (activating transcription factor 3)
- SLC7A11 (solute carrier family 7 member 11)
- BEX1 (brain expressed X-linked 1)
- ATF4 (activating transcription factor 4)
- CXCL10 (C-X-C motif chemokine ligand 10)
- KLF4 (KLF transcription factor 4)
- PHLDA2 (pleckstrin homology like domain family A member 2)
- 1060P11.3
- MARS1 (methionyl-tRNA synthetase 1)
- CEBPG (CCAAT enhancer binding protein gamma)
- JUN (Jun proto-oncogene, AP-1 transcription factor subunit)
- CDKN1A (cyclin dependent kinase inhibitor 1A)
- CHAC1 (ChaC glutathione specific gamma-glutamylcyclotransferase 1)
- AZGP1 (alpha-2-glycoprotein 1, zinc-binding)
- TSC22D3 (TSC22 domain family member 3)
- CARS1 (cysteinyl-tRNA synthetase 1)
- TFF1 (trefoil factor 1)
- EGR1 (early growth response 1)
- PMAIP1 (phorbol-12-myristate-13-acetate-induced protein 1)
- CEMIP (cell migration inducing hyaluronidase 1)
- MTHFD2 (methylenetetrahydrofolate dehydrogenase (NADP+ dependent) 2, methenyltetrahydrofolate cyclohydrolase)
- XBP1 (X-box binding protein 1)
- MET (MET proto-oncogene, receptor tyrosine kinase)
- GADD45A (growth arrest and DNA damage inducible alpha)
- NUPR1 (nuclear protein 1, transcriptional regulator)
- HERPUD1 (homocysteine inducible ER protein with ubiquitin like domain 1)
- JUNB (JunB proto-oncogene, AP-1 transcription factor subunit)
- BIRC3 (baculoviral IAP repeat containing 3)
- ARHGEF2 (Rho/Rac guanine nucleotide exchange factor 2)
- LGALS2 (galectin 2)
- FOSB (FosB proto-oncogene, AP-1 transcription factor subunit)
- MAFF (MAF bZIP transcription factor F)
- XPOT (exportin for tRNA)
- SARS1 (seryl-tRNA synthetase 1)
- DDIT3 (DNA damage inducible transcript 3)
- ASNS (asparagine synthetase (glutamine-hydrolyzing))
- CCL20 (C-C motif chemokine ligand 20)
- DUOX2 (dual oxidase 2)
- TNFAIP3 (TNF alpha induced protein 3)
- PSAT1 (phosphoserine aminotransferase 1)
- STC2 (stanniocalcin 2)
- CLDN4 (claudin 4)

Decreased expression (30):
CRISP3, NOTCH1, BCHE, AKR1C1, GPNMB, CCND1, CDC20, AKR1C2, MX1, ANXA4, MCOLN1, C3, HOXA5, CYP4B1, CDC25A, SOX4, LYVE1, SFN, RBP1, HSPA1A, FRZB, CP, LAPTM4B, TIMP3, CPT1A,
IL1R1, IFI6, A2M, ZNF423, NLRP2
